Organism: Homo sapiens
Source: Harmonizome dataset NIBR DRUG-seq U2OS MoA Box Gene Expression Profiles
Set type: drug perturbation
Association: gene-drug perturbation associations by differential expression of gene following drug perturbation
Measurement: gene expression by RNA-seq

Increased expression (25):
- RPL18A (ribosomal protein L18a)
- RPS18 (ribosomal protein S18)
- RPS16 (ribosomal protein S16)
- RPS14 (ribosomal protein S14)
- MYL2 (myosin light chain 2)
- GNG5 (G protein subunit gamma 5)
- RHOG (ras homolog family member G)
- RRP9 (ribosomal RNA processing 9, U3 small nucleolar RNA binding protein)
- SRMS (src-related kinase lacking C-terminal regulatory tyrosine and N-terminal myristylation sites)
- URGCP-MRPS24 (URGCP-MRPS24 readthrough)
- SCG2 (secretogranin II)
- IL2RG (interleukin 2 receptor subunit gamma)
- TLCD1 (TLC domain containing 1)
- ZNF90 (zinc finger protein 90)
- EIF5AL1 (eukaryotic translation initiation factor 5A like 1)
- HMGA1 (high mobility group AT-hook 1)
- RPS5 (ribosomal protein S5)
- LGALS1 (galectin 1)
- SSR4 (signal sequence receptor subunit 4)
- HNRNPH3 (heterogeneous nuclear ribonucleoprotein H3)
- RPS27 (ribosomal protein S27)
- ATOX1 (antioxidant 1 copper chaperone)
- PLIN5 (perilipin 5)
- RABAC1 (Rab acceptor 1)
- NPAS4 (neuronal PAS domain protein 4)

Decreased expression (52):
RPS17, TOMM7, PPIF, RPL4, RPL9, RHOQ, GPR176, C11orf58, MMADHC, TOR1B, YBX1, AQR, CALM2, FYTTD1, DDX17, MRPS17, ATP6V1G1, ARMC6, QSER1, DERA, RAB24, RPS27A, JPT1, DLL3, STOML1,
MRPS27, GALNT14, EIF3F, ZFR, ADD3, CIAPIN1, WDR24, ZNF655, PDIA6, GPR107, TP53INP2, EIF2B2, RPL30, RMDN1, PTDSS2, COG1, LIMK2, RPS20, BEX2, GEMIN4, SLC39A10, MRFAP1L1, BZW2, COX6C, IKBKB,
TUBB6, ZNF480

Set: AD-43-XJ59_10uM
Dose=10uM, Lucerastat, Ceramide Glucosyltransferase Inhibitors targeting UGCG (Novartis, 501391)
Link: https://pubchem.ncbi.nlm.nih.gov/compound/501391
